Set: CLIC4 knockdown 96h HEPG2
Species: Homo sapiens
Database: Enrichr library L1000 Kinase and GPCR Perturbations
Set type: genes differentially expressed after knockdown, knockout, mutation or overexpression of the named gene
Resource: https://clue.io/

Up-regulated or higher (300):
TMEM212, WDR33, RABL6, TAAR2, OCRL, HAGH, EFHC2, TCAP, RAVER2, RFX3, PHF3, NTHL1, ZNF613, PSG1, TMEM184C, RGS7, ZSCAN2, MAGEC2, IFNA16, HSF2, AKIRIN2-AS1, RPS24, LATS1, KRT84, GLP1R,
ACOT11, DPH5, LRRC37BP1, PRPF18, SEMA3F, UBXN1, DGCR5, CFAP43, IQCK, GRM6, SDF2, RNF8, UBE3A, NEURL1, HPS6, RRH, MGC4859, ZNF770, RHOT2, ZNF556, XIAP, IFT38, HUNK, SIGLEC6, NPAS3,
H2BC13, ABCB9, OR3A2, SLC24A1, DEXI, GPR32, PQBP1, ZNF512B, NKRF, SAGE1, NR2C1, CLSTN3, F2RL3, BRDT, GLI1, PEX11B, EMC3, ADCYAP1R1, LINC00115, KLF17P1, CYSLTR2, TRDN, SYT12, LINC01565, MKRN3,
ADAM20, PICK1, GIGYF2, ANKRD26, OGFR, LOC646934, THRA, FLT4, TRAF6, LRTM1, KNOP1, GRIP2, MCF2, IL36A, DLG4, NEU2, ZNF8, RPAP1, OTUD4, WNT8B, TIMM8A, ARID4B, CLOCK, IMP3, MYL10,
GABRG3, TUBA1C, C14orf93, DOCK5, RPLP1, PRPS1L1, IGH, SUPT4H1, SLC4A5, OR7E19P, MAPK8IP2, FAM66D, HNRNPA3P1, KLHL20, SLC18A1, PRO2012, RAB11FIP3, TAS2R14, TUBB7P, THTPA, RPLP0, DDRGK1, PRLR, TAOK2, SLC14A2,
KDM4C, SAA3P, KRT38, NOS1, MS4A5, STEEP1, LOC100507009, CFAP74, CACNA1S, TAS2R10, ACKR5, OR7C1, PSEN2, OTUB1, ZNF692, ZNF337, NDUFS3, VPS50, ATXN8OS, SUPT6H, MAGEB3, ZNF254, USP46, DMPK, HRH3,
PEX16, CDH9, PMCHL1, CCDC82, H2AC15, RPS14, BBS9, PPP5C, PPP1R3D, BAIAP2L2, ZFTRAF1, RNLS, LMO7, IVD, SLIT1, PPFIA3, TBXA2R, EEF1A1, TRGV5, DCLK2, RPS15A, RPL10, ARL4D, PDK2, ZBTB39,
PPIA, MYF5, UNC45A, ANKZF1, ATP5PO, LOC100505960, GRIN2C, UBA6, ZFYVE9, LINC01558, TRIM62, CCL25, H3C6, ADAM18, CEP97, SLC35F5, MTNAP1, ZNF3, DIAPH2-AS1, ZBTB7A, ZKSCAN8, STAG3L4, ZNF695, ZNF362, ACTN2,
KRTAP4-7, PSG7, PTENP1, CLTC, MORC2, C13ORF41, CCDC144A, RPL32, TBX4, OR7C2, ADGRV1, ZNF576, GLE1, ADGRE3, HLA-DQB2, HS3ST3B1, ZFAND6, PCDHA2, SNAPC2, CLCN1, DNAAF1, LHCGR, CS, VN1R1, ATG3,
TAFAZZIN, RNF5, TBX6, DLGAP2, COA1, RAD52, INKA2, LOC79015, IDH3G, BTRC, RDH8, IKZF4, LAMA1, CRELD1, POLR3F, MBD5, RTF1, LOC647070, ATXN3, ZBTB22, KRTAP5-9, GDF11, DIDO1, PDX1, TMPRSS15,
RPL23A, FUZ, NR6A1, OR7E24, TMLHE, R3HDM1, OR12D2, DGAT1, GPR45, TSPY1, PAFAH1B2, EPS15L1, ANTKMT, XRCC1, IFNA10, ELK1, CYRIB, DNAJC4, GPATCH4, PRSS53, DKFZP434C153, PIWIL1, GUCY1A2, SMIM8, PKD1L1-AS1,
RPS18, MMP25, HTR1E, MTMR1, NMBR, RNF146, SLCO1A2, RNF113A, PPP1R3A, SIRPB1, MAPK8, NPHP4, ADAMTS20, EXOC6B, ZNF639, ROM1, CD207, SPTBN4, KCNA4, RPL41, TBC1D17, NPY6RP, L3MBTL1, ADCK2, PABPN1

Down-regulated or lower (300):
NEUROG1, MAPK4, AGRP, PRDM16, LOC100129648, CRACDL, TSSK1B, WNT1, NUP188, EWSR1, SMAD9, CDKL5, POU6F2, IL16, DNAJC15, MAG, NCR2, EXTL1, GP9, H3-4, RS1, H6PD, RPL5, MBL1P, SOX14,
NGB, P2RX6, DHRS12, TEX28, CCDC102B, KRT33A, OR10C1, CRHR2, JAK3, LPAL2, CHAT, SHH, PIWIL2, MKRN7P, SLC26A1, TRBV10-2, MLN, GALR3, MTNR1B, DHX34, GADD45A, GNAT1, HR44, NCKIPSD, PTPRJ,
SLC12A4, KIR2DL1, TLX3, DNAJA4, CCAR2, GLRA1, MAU2, LMTK2, SARDH, GPT, HAPLN2, GBX2, MTHFR, MIR622, SQSTM1, GJA9, MYH15, IL12RB1, DRC4, ZC3H7B, C22orf31, TRAIP, ESRRB, LRIT1, PPIAL4A,
RSPH6A, GON4L, EEF1AKMT2, HTR1B, CYP2F1, OSBPL7, RBM12B-AS1, SMG7-AS1, DBF4B, USP22, ADAMTS7, CADM3, KCNA1, GABRB2, BFSP2, VDAC1, LILRP2, ZNF335, KLF15, HEYL, HNF1A, DOK3, EPB41, INSRR, ZNF205-AS1,
POFUT2, FZD8, HES2, OR2H1, SPAG11A, PITPNM3, SETD2, NOCT, MRPL20, AVPR2, TRIM31, PTCH2, DUSP3, SAMD4A, BICDL1, PHAF1, TACR3, GRM8, CMKLR1, RPL7, PDE12, H1-1, GJC2, OBSCN, PURG,
CENPF, NRIP2, CDON, C22orf46P, MYH13, KCNE1, SEC14L3, MCHR1, KCNJ9, LENEP, PAX3, GPR37L1, FRMD1, ELOA2, NDOR1, TRIO, GDF15, FN1, IFNA21, PRDM4, FGF6, KCNE2, ADRA1B, HLA-DOA, LZTS1,
TLX2, CTDSPL, MUSK, GPR39, GCFC2, ALK, CYP2A7P1, GTF2A1, ICOSLG, RIN3, CNGB3, IL1RAPL2, PAPOLB, HNRNPK, GNRH2, TSSK2, MLLT1, GRIK3, NLE1, PAK4, PCDHGA1, CCL24, KMT2D, ALX4, SCRT1,
CDKN2A-AS1, P2RX2, CRYBA1, MUC5AC, TAS2R7, NOVA2, ELP6, TNXB, CATSPERG, INSL3, EFNA2, COL19A1, GUCY2D, LOC440792, ABCC8, NPFFR1, FIRRM, PIK3C2G, WNT6, GGA3, FGF16, ASH1L, ADM2, EIF4G2, NISCH,
SCIN, KTN1, LOC100505870, MAP3K10, RAD51B, TEX13B, RAB40AL, CHRNA4, ACKR2, DYM, HOXB8, OVOL1, MGAT5, ZPR1P1, DDX28, SLC16A8, LRRC75B, GVINP1, OPN1SW, GRK2, SPATA1, MAPK8IP1, TNFRSF4, FRMD4B, OSM,
LY6G6E, TCP10L, CCKAR, PTBP1, SFPQ, AAR2, TNK2, TPT1, CDK13, ZNF460, SMC5, CLIP1, GPR68, UPK2, ADRA1D, PLA2G2E, ST8SIA2, CHRNE, DRP2, LOXL3, HCRT, CAPN11, RPL9, POU3F4, MC3R,
LOC100131532, RAD54L2, KLHL11, NECTIN1, RCVRN, AIRE, DUS2, OXSR1, SPMAP2, PHLDB1, CHRM4, RPS29, RGR, CGGBP1, RPS4X, LOC220077, PPP1R37, BMP10, TFCP2L1, CCNK, MED16, ANGPT4, NUP214, HGFAC, IRGC,
GUCA1B, DLGAP1, PPP2R5A, ELAC1, NEU3, HAT1, KIAA0509, SGK2, NCR1, CACNG5, CNTN2, FOXE3, OMP, FAM215A, OPRL1, SIK3, OSBP2, PSPN, ANXA2P1, PBRM1, SLC1A7, DGKQ, SAG, LIMK1, DUX4L8
